Organism: Homo sapiens
Source: Harmonizome dataset CMAP Signatures of Differentially Expressed Genes for Small Molecules
Set type: small molecule perturbation
Association: gene-small molecule associations by differential expression of gene following small molecule perturbation
Measurement: gene expression by microarray

Increased expression (100):
- SERPINB3 (serpin family B member 3)
- SRCAP (Snf2 related CREBBP activator protein)
- IGHM (immunoglobulin heavy constant mu)
- TNFAIP1 (TNF alpha induced protein 1)
- TNFRSF25 (TNF receptor superfamily member 25)
- TAGLN3 (transgelin 3)
- GPR132 (G protein-coupled receptor 132)
- RPH3A (rabphilin 3A)
- ATN1 (atrophin 1)
- SVEP1 (sushi, von Willebrand factor type A, EGF and pentraxin domain containing 1)
- LCOR (ligand dependent nuclear receptor corepressor)
- SAMD4A (sterile alpha motif domain containing 4A)
- PRKCB (protein kinase C beta)
- SFRP5 (secreted frizzled related protein 5)
- KCNH2 (potassium voltage-gated channel subfamily H member 2)
- MRPS18C (mitochondrial ribosomal protein S18C)
- PDE9A (phosphodiesterase 9A)
- TOR4A (torsin family 4 member A)
- XAF1 (XIAP associated factor 1)
- AQP4 (aquaporin 4)
- ADAM12 (ADAM metallopeptidase domain 12)
- MCPH1 (microcephalin 1)
- PSCA (prostate stem cell antigen)
- TREM2 (triggering receptor expressed on myeloid cells 2)
- JAG1 (jagged canonical Notch ligand 1)
- SLC5A1 (solute carrier family 5 member 1)
- BEX1 (brain expressed X-linked 1)
- ZNF385D (zinc finger protein 385D)
- DLX2 (distal-less homeobox 2)
- CACNA1H (calcium voltage-gated channel subunit alpha1 H)
- H4C1 (H4 clustered histone 1)
- ALK (ALK receptor tyrosine kinase)
- MYOZ1 (myozenin 1)
- SLC48A1 (solute carrier family 48 member 1)
- KCNS1 (potassium voltage-gated channel modifier subfamily S member 1)
- CNOT4 (CCR4-NOT transcription complex subunit 4)
- FOS (Fos proto-oncogene, AP-1 transcription factor subunit)
- SLC9A7 (solute carrier family 9 member A7)
- LILRB3 (leukocyte immunoglobulin like receptor B3)
- SFRP4 (secreted frizzled related protein 4)
- SNPH (syntaphilin)
- IL1RN (interleukin 1 receptor antagonist)
- CLDN18 (claudin 18)
- SLC35D1 (solute carrier family 35 member D1)
- FAM171A1 (family with sequence similarity 171 member A1)
- NF2 (NF2, moesin-ezrin-radixin like (MERLIN) tumor suppressor)
- PTPN1 (protein tyrosine phosphatase non-receptor type 1)
- RTN2 (reticulon 2)
- SCEL (sciellin)
- NOL12 (nucleolar protein 12)
- GPLD1 (glycosylphosphatidylinositol specific phospholipase D1)
- GABRA5 (gamma-aminobutyric acid type A receptor subunit alpha5)
- FSTL1 (follistatin like 1)
- CRTAM (cytotoxic and regulatory T cell molecule)
- PKNOX2 (PBX/knotted 1 homeobox 2)
- CTLA4 (cytotoxic T-lymphocyte associated protein 4)
- TGM2 (transglutaminase 2)
- UBE2D1 (ubiquitin conjugating enzyme E2 D1)
- ITPR1 (inositol 1,4,5-trisphosphate receptor type 1)
- GRK5 (G protein-coupled receptor kinase 5)
- SNTA1 (syntrophin alpha 1)
- ITGA2B (integrin subunit alpha 2b)
- FBXW10B (F-box and WD repeat domain containing 10B)
- HR (HR lysine demethylase and nuclear receptor corepressor)
- ADAMTS13 (ADAM metallopeptidase with thrombospondin type 1 motif 13)
- MUC3B (mucin 3B, cell surface associated)
- ACRV1 (acrosomal vesicle protein 1)
- PRUNE2 (prune homolog 2 with BCH domain)
- PSD (pleckstrin and Sec7 domain containing)
- SIRT5 (sirtuin 5)
- ZNF442 (zinc finger protein 442)
- NPY6RP (neuropeptide Y receptor Y6, pseudogene)
- PURG (purine rich element binding protein G)
- LAIR2 (leukocyte associated immunoglobulin like receptor 2)
- GNAO1 (G protein subunit alpha o1)
- DGCR5 (DiGeorge syndrome critical region gene 5)
- HCN2 (hyperpolarization activated cyclic nucleotide gated potassium and sodium channel 2)
- CXCL6 (C-X-C motif chemokine ligand 6)
- COL13A1 (collagen type XIII alpha 1 chain)
- RUNX1T1 (RUNX1 partner transcriptional co-repressor 1)
- KLF13 (KLF transcription factor 13)
- ECEL1 (endothelin converting enzyme like 1)
- C4BPB (complement component 4 binding protein beta)
- MAP4 (microtubule associated protein 4)
- CDX1 (caudal type homeobox 1)
- GBP2 (guanylate binding protein 2)
- MMP17 (matrix metallopeptidase 17)
- TBC1D19 (TBC1 domain family member 19)
- LOC399491
- SETBP1 (SET binding protein 1)
- LGALS14 (galectin 14)
- GSTM5 (glutathione S-transferase mu 5)
- PLD1 (phospholipase D1)
- LBX1 (ladybird homeobox 1)
- CD96 (CD96 molecule)
- OR52A1 (olfactory receptor family 52 subfamily A member 1)
- TRIL (TLR4 interactor with leucine rich repeats)
- PQBP1 (polyglutamine binding protein 1)
- PPP5C (protein phosphatase 5 catalytic subunit)
- PSD3 (pleckstrin and Sec7 domain containing 3)

Decreased expression (99):
- ZNF205 (zinc finger protein 205)
- F2R (coagulation factor II thrombin receptor)
- RAPSN (receptor associated protein of the synapse)
- NES (nestin)
- ALPK1 (alpha kinase 1)
- RFXAP (regulatory factor X associated protein)
- TRPC4AP (transient receptor potential cation channel subfamily C member 4 associated protein)
- C1orf159 (chromosome 1 open reading frame 159)
- PRPH (peripherin)
- CYP17A1 (cytochrome P450 family 17 subfamily A member 1)
- IFT54 (intraflagellar transport 54)
- SHARPIN (SHANK associated RH domain interactor)
- TMEM242 (transmembrane protein 242)
- SYBU (syntabulin)
- GPRIN2 (G protein regulated inducer of neurite outgrowth 2)
- NEUROD4 (neuronal differentiation 4)
- DEAF1 (DEAF1 transcription factor)
- SCAI (suppressor of cancer cell invasion)
- DENND2B (DENN domain containing 2B)
- SLC6A20 (solute carrier family 6 member 20)
- SLC17A2 (solute carrier family 17 member 2)
- TCHH (trichohyalin)
- ZBED1 (zinc finger BED-type containing 1)
- PIGN (phosphatidylinositol glycan anchor biosynthesis class N)
- CCNO (cyclin O)
- FAM184A (family with sequence similarity 184 member A)
- GEMIN8 (gem nuclear organelle associated protein 8)
- CA5BP1 (carbonic anhydrase 5B pseudogene 1)
- ACADSB (acyl-CoA dehydrogenase short/branched chain)
- PDK4 (pyruvate dehydrogenase kinase 4)
- CBX8 (chromobox 8)
- IDI2-AS1 (IDI2 antisense RNA 1)
- LRRC37A3 (leucine rich repeat containing 37 member A3)
- ARMCX2 (armadillo repeat containing X-linked 2)
- ACAD10 (acyl-CoA dehydrogenase family member 10)
- CBL (Cbl proto-oncogene)
- LIN7A (lin-7 cell polarity scaffold A)
- PDK1 (pyruvate dehydrogenase kinase 1)
- PTPRCAP (protein tyrosine phosphatase receptor type C associated protein)
- PAIP2B (poly(A) binding protein interacting protein 2B)
- DRC9 (dynein regulatory complex subunit 9)
- KCNF1 (potassium voltage-gated channel modifier subfamily F member 1)
- AUTS2 (activator of transcription and developmental regulator AUTS2)
- XYLT2 (xylosyltransferase 2)
- FCHO1 (FCH and mu domain containing endocytic adaptor 1)
- ERN2 (endoplasmic reticulum to nucleus signaling 2)
- GAMT (guanidinoacetate N-methyltransferase)
- CORO7 (coronin 7)
- UBQLN4 (ubiquilin 4)
- PGP (phosphoglycolate phosphatase)
- ALG12 (ALG12 alpha-1,6-mannosyltransferase)
- IFT140 (intraflagellar transport 140)
- TM6SF1 (transmembrane 6 superfamily member 1)
- DNMT3A (DNA methyltransferase 3 alpha)
- GPATCH3 (G-patch domain containing 3)
- NT5DC3 (5'-nucleotidase domain containing 3)
- ABCA11P (ATP binding cassette subfamily A member 11, pseudogene)
- PLEKHO2 (pleckstrin homology domain containing O2)
- PDE6B (phosphodiesterase 6B)
- CNR2 (cannabinoid receptor 2)
- CHKB (choline kinase beta)
- RAPGEFL1 (Rap guanine nucleotide exchange factor like 1)
- CRY2 (cryptochrome circadian regulator 2)
- A1CF (APOBEC1 complementation factor)
- ITIH2 (inter-alpha-trypsin inhibitor heavy chain 2)
- CNTN1 (contactin 1)
- OAS3 (2'-5'-oligoadenylate synthetase 3)
- GCNT2 (glucosaminyl (N-acetyl) transferase 2 (I blood group))
- LYRM9 (LYR motif containing 9)
- DDX54 (DEAD-box helicase 54)
- SMPD2 (sphingomyelin phosphodiesterase 2)
- LMO2 (LIM domain only 2)
- HDAC11 (histone deacetylase 11)
- C8ORF60
- MAST3 (microtubule associated serine/threonine kinase 3)
- SNX16 (sorting nexin 16)
- TBX19 (T-box transcription factor 19)
- PPP1R14D (protein phosphatase 1 regulatory inhibitor subunit 14D)
- FGL1 (fibrinogen like 1)
- DSC2 (desmocollin 2)
- LZTS3 (leucine zipper tumor suppressor family member 3)
- STEEP1 (STING1 ER exit protein 1)
- VGF (VGF nerve growth factor inducible)
- CORT (cortistatin)
- CEMIP (cell migration inducing hyaluronidase 1)
- GRB7 (growth factor receptor bound protein 7)
- CRIP1 (cysteine rich protein 1)
- H3C2 (H3 clustered histone 2)
- KIR2DS1 (killer cell immunoglobulin like receptor, two Ig domains and short cytoplasmic tail 1)
- PORCN (porcupine O-acyltransferase)
- CCDC68 (coiled-coil domain containing 68)
- OLFML2A (olfactomedin like 2A)
- UNC119 (unc-119 lipid binding chaperone)
- RNF126P1 (ring finger protein 126 pseudogene 1)
- MAP3K8 (mitogen-activated protein kinase kinase kinase 8)
- BAHCC1 (BAH domain and coiled-coil containing 1)
- FGD1 (FYVE, RhoGEF and PH domain containing 1)
- KIAA0319L (KIAA0319 like)
- THRAP3 (thyroid hormone receptor associated protein 3)

Set: Prestwick-689-6076
